Organism: Mus musculus
Source: BioGRID ORCS
Library: mTKO (mouseTKO) (CRISPRn, knockout, Cas9)
Format: Pool, positive and negative selection
Genes scored: 19032
Analysis: DrugZ
Hit criterion: Score.3 (FDR) < 0.05 OR Score.5 (FDR) < 0.05
Study: Lawson KA (2020), PMID 32968282

Hits (924):
Rela, Men1, Rab1b, Chuk, Dot1l, Gnas, Ikbkb, Raver1, Vps37a, Kmt2a, Vps29, Keap1, F8a, Ap4b1, Atg2a, Wdr45, Vps26a, Ccz1, Ap4m1, Mon2, Ulk1, Degs1, Ap4e1, Fbxw11, Hnrnpab,
Hnrnph1, Tm9sf3, Atp6v0a1, Epg5, Tab1, Vps54, Gosr1, Icmt, Tbc1d5, Brd2, Vps41, Rabif, Unc50, Sec31a, Luc7l, Ddx39b, Tnfaip3, Pik3c3, Bag6, Vps39, Traf2, Srsf11, Smad4, Rab7, Dym,
Ptbp1, Elof1, Gpatch8, Traf6, Flcn, Chmp5, Eipr1, Kansl2, Psip1, Peli1, Get4, Pstk, Ccnc, Taok1, Rab2a, Vps35, Idh3a, Fryl, Dcun1d1, Vps52, Plaa, Dnajc13, Cited2, Txnrd2, Ubap1,
Rgp1, Cnot10, Rnf185, Fubp1, Golt1b, Tbc1d25, Cmas, Atg101, Vps51, Txnrd1, Ctdnep1, Vps33b, Cand1, Stard7, Atg9a, Fam120a, Ric8b, Optn, Klhl9, Spring1, Tcea1, Taok2, Cog7, Zranb2, Cnot4,
Lamtor2, Senp8, Ormdl3, Eif4e2, Ythdf2, Vps53, Sephs2, Tmf1, B4galt1, Mideas, Tax1bp1, Atp6ap1, Ing5, Kcmf1, Gigyf2, Trappc2l, Cramp1, Xiap, Ric8a, Lamtor5, Ythdf3, Emc3, Cdkn2a, Atg14, Steep1,
Micos13, Ric1, Brd9, Vcpip1, Sepsecs, Kdm8, Dph6, Cog6, Ikbkg, Ap4s1, Trappc4, Paxip1, Khdc4, Rragc, Mrps27, Dapk3, Dnttip1, Txlna, Mios, Atl2, Bahd1, Vps16, Txndc17, Dctn3, Fnip1,
Cnot11, Xpo5, Oga, Ankrd17, Kansl1, Atp6v1d, Rbm47, Eed, Rbm15, Tmem115, Fem1b, Top1, Wdr83, Stat2, Hnrnpd, Ptar1, Atxn7l3, Birc3, Pqbp1, Vps11, Prrc2a, Gpi1, Rce1, Ldlr, Trappc13,
Ahsa1, Rbl1, Eefsec, Psmd12, Ncstn, Cr1l, Sfswap, Ambra1, Ythdf1, Atp6v1h, Kansl3, Cux1, Mettl17, Ccnf, Bicral, Seh1l, Stub1, Rtf1, Uros, Azi2, Hmg20a, Atp6ap2, Phf8, Tab2, Coxfa4,
Edf1, Sec23b, Sec23ip, Trappc3, Lmnb1, Nup188, Irf2bp1, Sgms1, Wdr45b, Gskip, Ube2m, Hnrnpdl, Cers5, Rel, Prrc2b, Emc6, Mtmr6, Ccnt1, Oma1, Dicer1, Chchd5, Ube2b, Thoc6, Ramp2, Stk24,
Srrd, Tnf, Mecr, Dpm3, Atp6v0e, Wdr24, Phf14, Vps33a, Ndufaf2, Golga5, Dis3l, Abraxas2, Coro1c, Mvk, Cog4, Psmc4, Npepps, Srek1ip1, Pdcl, Wtap, Ndufaf7, Acvrl1, Mettl5, Celf1, Gna13,
Rps26, Stag2, Rabgef1, Itch, Htt, Hivep2, Agk, Mbtd1, Hif1a, Tbc1d10a, Ldha, Vipas39, Pabir1, Gsk3b, Hemk2, Chic2, Huwe1, Uqcr11, Phf3, Ei24, Pdcd6ip, Pigl, Calcrl, Tmed9, Snai1,
Top2a, Matr3, Rlim, Tbc1d20, Slc2a1, Bltp1, Usp14, Cs, Acly, Sirt6, Jak1, Pole3, Clec16a, Hmbs, Bri3, Alg3, Gne, Fbxo28, Dmxl2, Avl9, Usp24, Vps45, Ubr4, Tbc1d9b, Wdr7,
Arih2, Ppp3r1, Khsrp, Adam17, Dpf2, Traf3, Ppp1cc, Hgs, Fam162a, Slc12a7, Ska3, Sec22b, Scap, Eno1, Mesd, Mettl23, C2cd4b, Gabpb1, Mtfmt, Dock7, Virma, Rnf2, Ern1, Khdrbs1, Atrn,
Slc17a5, Rb1cc1, Elavl1, Psmd7, Hnrnpf, Ldb1, Slc35a1, Rbfox2, Bicra, Cic, Mvd, Ddx11, Ggnbp2, Mcu, Lsm12, Mynn, Tm9sf1, Vps13d, Cnih4, Zc3hav1, Psmd2, Rbfa, Bsdc1, Tpm1, Mon1a,
Mtmr9, Wipi2, Atxn2l, Rhoa, Rfk, Gli1, Vps13a, Ubap2l, Sar1a, Nelfb, Eny2, Slc25a37, Irf2bp2, Thoc5, Fam98b, Cebpb, Ptpn11, Mllt10, Pnn, Zfx, Psmc2, Rbpj, Smarcd2, Clpx, Dctn2,
Tmem39b, Msl2, Naa35, Ube2k, Slc25a28, Nsd2, Slc27a1, Mtor, Ankle1, Man2b1, Pnpla6, Ctcf, Cldn24, Pi4ka, Galntl6, Selenop, Nip7, Esrp2, Zfp706, Tfcp2, Zfp623, Ppat, Or7c19, Zc3h14, Abcc12,
Dnase2a, Slc18a1, Polr1h, Cbr4, Rc3h2, Adgrl1, Tacc1, Dld, Taf5l, Ubr5, Slc25a15, Comp, Hhla1, Ifi30, Iqank1, Rbm5, Npy5r, Strada, Usp38, Npy1r, Taf6l, Chd2, Api5, Hsf4, Pex1,
Dlst, Cfap96, Adgra2, 1700030K09Rik, F11, Mapk15, Trim60, Als2cl, Fcho1, Cd209f, Nek3, Spop, Mob4, Kif3a, Lipt1, Mtus1, Defb34, Ctnna1, Apol10a, Helt, Fa2h, Cfap97, Sfn, Als2, Brix1,
Zfp982, Gm5849, Wdr97, Crlf1, Vkorc1l1, Col4a1, Ca7, Psme3, Etnk1, Snx25, Fhod1, Ripor1, Prrc2c, Apol7c, Prune1, Gart, Nufip1, Trib1, Adam26b, H4c14, Ucp1, Ctrl, Slc52a2, Atpsckmt, Plat,
Mfhas1, Msmo1, Ccdc137, Defb37, Papolg, Hgsnat, Isyna1, Dand5, Matcap1, Mroh4, Ubox5, Thap11, Nsd3, Qrich1, Carm1, Trim75, Cibar2, Arid5b, Ces1a, Lipt2, Bnip2, Fubp3, Usb1, Rptor, Tmem192,
Adgrg1, 4933402J07Rik, Naa60, Cpe, Arid2, Nol3, Slmap, Emsy, Dnajc21, Rps7, Rex1bd, Cers4, Irx5, Amfr, Fgf20, Bag4, Ap1m1, Emc8, Wdr70, Snap47, Pofut3, Pip5k1a, Hsbp1, Tax1bp3, Ostc,
Rab24, Kdelr2, Ccl25, Naxd, 6430548M08Rik, Fam149a, 1700025B11Rik, Galnt7, Itfg2, Saxo5, Bcl6, Xrn1, Sall1, Dusp14, Nsun2, Arf1, E2f2, Ces3a, Srrm1, Prkab1, Ap3m1, Cd209g, Adgrb1, Cdh8, Gatad2a,
Tlr3, Pde4c, Nckap1, Dok4, Tnpo2, Wdr43, Ddx17, F10, Zswim8, Cd209c, Gatad2b, Armc7, Ubald2, Klf1, Rrp12, Dnajb9, Ssr3, Ahnak, Suds3, Spock3, Zfp319, Tmx2, Homer3, Nfatc3, Eif2b4,
Nabp2, Cad, Dkk4, Lzts1, Cyb5b, Spag11a, Mcf2l, Parn, Tmem59l, Tdpoz3, Palld, Scyl2, Med18, Fam204a, Ctdspl2, Stt3b, Nsun5, Ano8, Eola1, Ppp1r37, Kdm5c, Cyp4f18, Ufm1, Cln8, Elmo3,
Usp10, Gmip, Upf1, Brat1, Tpte, Cthrc1, 4933405L10Rik, Kbtbd11, Lrrc25, Ccnk, Rnf126, Gypa, Gpd1, Camsap3, Lig4, Gpm6a, Nr3c2, B3gnt3, Sox10, Lrp2bp, Slc38a2, Ubald1, Mroh1, Iqcm, Scaf11,
Cabin1, Nr2f6, Foxk1, Xkr5, B3gnt9, Sbf1, Mib2, Amacr, Alg11, Peds1, Tank, Tmem184c, Tex24, Nf2, Brd1, Gnb1, Erh, Ssb, Dusp26, Nfkbie, Erp44, Nbr1, P4hb, Actb, Ralgapb,
Ubqln1, Med25, Lias, Heatr1, Tafazzin, Rbm41, Dgcr2, 1700067K01Rik, Zc3h7a, Rab3a, Snrnp40, Pcyt2, Hdac1, Armc6, Elob, Pcnp, D8Ertd738e, Zdhhc7, Eif3g, Fcer2a, Lsm14a, Marchf6, Gm3336, Cd209d, Tspyl1,
Ino80d, Kctd19, Ddit3, Cmtm1, Ssr2, Copb1, Exoc3l, Rad23a, Metap1, Unk, Nav2, Trpm7, Dhodh, Zftraf1, Rbm48, Ufl1, Stt3a, Metap2, Heatr3, Prpf4, Rab20, Clcc1, E030037K01Rik, Ssbp4, Cmtm2b,
Tfeb, Ccdc127, Mybl2, Tmem161a, Rmc1, Dnaaf5, Wdr83os, Jak3, Fbxo43, Eif4enif1, BC030500, Tnrc6b, Dad1, Skp2, Calm1, Armh3, Saraf, 6030458C11Rik, Pdp2, Uba5, Tmem38a, Elf2, Sub1, Hikeshi, Rab8a,
Cd209a, Trmt10a, Pkn1, Max, Ccdc110, Gipc1, Rbpms, Slc33a1, Chd1, Thap1, Wdr48, Trir, Phaf1, Med26, Son, Ranbp3, Zfp622, Tm6sf2, Gtf2f1, Csnk1a1, Rnf122, Mapre1, Pbx4, Vps37c, Clec4g,
Rbm39, Ufc1, Cyp4v3, 4921524J17Rik, Ncoa4, Sltm, Gpatch4, Tmem209, Mast1, Sptlc1, Cdk4, Samd1, Evi5l, Urm1, Fkbp1a, Mta2, Tent4b, Frg1, Upf2, E2f4, Capn7, Gsdmc, Xpo1, Ier2, Prkag1,
Smim7, Zcchc7, Rbm17, Lrrc8e, Gtf2e2, Adam34l, Cmip, Hif1an, Mcph1, Fam91a1, Cers2, Usp34, Umps, Myo9b, Ehmt1, Trio, Brd4, Lsm4, Cklf, Tgif1, Qki, Larp4, Ubp1, Fbxo22, Myc,
Sephs1, Rc3h1, Shcbp1, Hdgf, F2rl3, Zfp709, Ces2a, Psmd4, Tfdp1, Gatad1, Irf2, Mib1, Eef1d, Mllt3, Alg6, Ctps1, Cherp, Shoc2, Pdia3, Ogdh, Szt2, Trib3, Ppp6c, Ell, Ndrg3,
R3hcc1l, Kdm6a, Nsd1, Phf13, Mocs3, Ncoa6, Sptlc2, Inpp5a, Srpk1, Ak6, Gml, Ap2m1, Zeb2, Lsm1, Prkaa1, Tcof1, Rsf1, Cdh3, Alg10, Arid4a, Snrpb2, Zbtb41, Mab21l3, Usp18, Rnf115,
Ado, Itgb1, Prdx1, Slc48a1, Sin3a, Ctu2, Btaf1, Tpr, Ing2, Selenoi, Tbc1d15, Kmt2d, Pinx1, Drap1, Glyr1, Alg8, Ppm1g, Polr1e, Epc2, Ap2s1, Rpl36al, Nfkbia, Ptma, Ewsr1, Ppil2,
Snrpd3, Rbmxl1, Sin3b, Zc3hc1, Phf12, Alg5, Lrrc8a, Zmynd8, Depdc5, Ufsp2, Mvb12a, Fto, Tmem208, Hdlbp, Oxr1, Rheb, Cyld, Nprl2, Nprl3, Chd8, Setd2, Atp13a1, Zfp367, Crebbp, Ddx5,
Cope, Dcp2, Zfp687, Smg7, Polr1g, Clasrp, Sqstm1, Pds5a, Dcp1a, Egln1, Nfe2l2, Cfap20, Atg16l1, Edc4, Vhl, Ddx6, Usp9x, Fbxo11, Atg5, Hira, Spata2, Tnfrsf1b, Tradd, Tnfrsf1a

Screen: Response to TNF in an ATG12 mutant background in RenCa, Mutation: ATG12 (ETG67526) KO | TNF 10.0 ng/mL
Genes with a positive Z-score confer increased proliferation in response to TNF upon KO, genes with a negative Z-score confer reduced proliferation in response to TNF upon KO
Cells: RenCa (Mouse kidney carcinoma cell)
Setup: Cytokine exposure, 24 Days, Mutation: ATG12 (ETG67526) KO | TNF 10.0 ng/mL
Phenotype: cell proliferation
